LJP008 HA1E 24H-BIX-01294-10
Homo sapiens, Enrichr library LINCS L1000 Chem Pert

Set type: genes differentially expressed after treatment with a drug or compound
Resource: https://clue.io/

Up-regulated or higher (88):
- ABCA1 (ATP binding cassette subfamily A member 1)
- ABLIM1 (actin binding LIM protein 1)
- ANO10 (anoctamin 10)
- BST2 (bone marrow stromal cell antigen 2)
- CD52 (CD52 molecule)
- CD55 (CD55 molecule (Cromer blood group))
- CDKN1A (cyclin dependent kinase inhibitor 1A)
- CLEC2B (C-type lectin domain family 2 member B)
- CPA3 (carboxypeptidase A3)
- CXCL14 (C-X-C motif chemokine ligand 14)
- CYP51A1 (cytochrome P450 family 51 subfamily A member 1)
- DCLK1 (doublecortin like kinase 1)
- DDX60 (DExD/H-box helicase 60)
- DHCR24 (24-dehydrocholesterol reductase)
- DHCR7 (7-dehydrocholesterol reductase)
- DUSP6 (dual specificity phosphatase 6)
- EBP (EBP cholestenol delta-isomerase)
- ELOVL6 (ELOVL fatty acid elongase 6)
- FABP4 (fatty acid binding protein 4)
- FADS1 (fatty acid desaturase 1)
- FASN (fatty acid synthase)
- FCGBP (Fc gamma binding protein)
- FOXG1 (forkhead box G1)
- FST (follistatin)
- FTH1 (ferritin heavy chain 1)
- FZD5 (frizzled class receptor 5)
- GALNT6 (polypeptide N-acetylgalactosaminyltransferase 6)
- GLRX (glutaredoxin)
- GNPDA1 (glucosamine-6-phosphate deaminase 1)
- GPNMB (glycoprotein nmb)
- HERC5 (HECT and RLD domain containing E3 ubiquitin protein ligase 5)
- HERC6 (HECT and RLD domain containing E3 ubiquitin protein ligase family member 6)
- HLA-DPA1 (major histocompatibility complex, class II, DP alpha 1)
- HMGA2 (high mobility group AT-hook 2)
- HMGCR (3-hydroxy-3-methylglutaryl-CoA reductase)
- HMGCS1 (3-hydroxy-3-methylglutaryl-CoA synthase 1)
- HMOX1 (heme oxygenase 1)
- IDI1 (isopentenyl-diphosphate delta isomerase 1)
- IFI27 (interferon alpha inducible protein 27)
- IFI44 (interferon induced protein 44)
- IFI44L (interferon induced protein 44 like)
- IFI6 (interferon alpha inducible protein 6)
- IFIH1 (interferon induced with helicase C domain 1)
- IFIT1 (interferon induced protein with tetratricopeptide repeats 1)
- IFIT3 (interferon induced protein with tetratricopeptide repeats 3)
- IFITM1 (interferon induced transmembrane protein 1)
- INSIG1 (insulin induced gene 1)
- IRF9 (interferon regulatory factor 9)
- ISG15 (ISG15 ubiquitin like modifier)
- LDLR (low density lipoprotein receptor)
- LGALS4 (galectin 4)
- LIPA (lipase A, lysosomal acid type)
- LXN (latexin)
- MAP7 (microtubule associated protein 7)
- MBP (myelin basic protein)
- MMD (monocyte to macrophage differentiation associated)
- MX1 (MX dynamin like GTPase 1)
- NPC1 (NPC intracellular cholesterol transporter 1)
- NQO1 (NAD(P)H quinone dehydrogenase 1)
- NR1H2 (nuclear receptor subfamily 1 group H member 2)
- OAS1 (2'-5'-oligoadenylate synthetase 1)
- OAS2 (2'-5'-oligoadenylate synthetase 2)
- OAS3 (2'-5'-oligoadenylate synthetase 3)
- PHLDA1 (pleckstrin homology like domain family A member 1)
- PHYH (phytanoyl-CoA 2-hydroxylase)
- PIGB (phosphatidylinositol glycan anchor biosynthesis class B)
- PLSCR1 (phospholipid scramblase 1)
- PRKAR2B (protein kinase cAMP-dependent type II regulatory subunit beta)
- PSMB8 (proteasome 20S subunit beta 8)
- RNASE1 (ribonuclease A family member 1, pancreatic)
- SCD (stearoyl-CoA desaturase)
- SDCBP (syndecan binding protein)
- SEL1L3 (SEL1L family member 3)
- SFN (stratifin)
- SLC27A2 (solute carrier family 27 member 2)
- SLC39A8 (solute carrier family 39 member 8)
- SLCO4A1 (solute carrier organic anion transporter family member 4A1)
- SPP1 (secreted phosphoprotein 1)
- SQLE (squalene epoxidase)
- SQSTM1 (sequestosome 1)
- STAT1 (signal transducer and activator of transcription 1)
- TM4SF1 (transmembrane 4 L six family member 1)
- TNFSF10 (TNF superfamily member 10)
- TPD52 (tumor protein D52)
- TSC22D1 (TSC22 domain family member 1)
- VNN1 (vanin 1)
- WIPI1 (WD repeat domain, phosphoinositide interacting 1)
- XIST (X inactive specific transcript)

Down-regulated or lower (47):
- ACAA1 (acetyl-CoA acyltransferase 1)
- ALOX5 (arachidonate 5-lipoxygenase)
- AMOTL2 (angiomotin like 2)
- C6orf62 (chromosome 6 open reading frame 62)
- CADM1 (cell adhesion molecule 1)
- CAP2 (cyclase associated actin cytoskeleton regulatory protein 2)
- CAV1 (caveolin 1)
- CCDC92 (coiled-coil domain containing 92)
- CCL2 (C-C motif chemokine ligand 2)
- CD200 (CD200 molecule)
- CD99 (CD99 molecule (Xg blood group))
- CDC42EP3 (CDC42 effector protein 3)
- CFLAR (CASP8 and FADD like apoptosis regulator)
- CMAHP (cytidine monophospho-N-acetylneuraminic acid hydroxylase, pseudogene)
- CNN1 (calponin 1)
- COL4A5 (collagen type IV alpha 5 chain)
- DHRS2 (dehydrogenase/reductase 2)
- EGF (epidermal growth factor)
- EIF5A (eukaryotic translation initiation factor 5A)
- HLA-DQB1 (major histocompatibility complex, class II, DQ beta 1)
- IDH2 (isocitrate dehydrogenase (NADP(+)) 2)
- IGFBP3 (insulin like growth factor binding protein 3)
- IGFBP5 (insulin like growth factor binding protein 5)
- JCAD (junctional cadherin 5 associated)
- KRT7 (keratin 7)
- LCN2 (lipocalin 2)
- MAL (mal, T cell differentiation protein (MAL blood group))
- MAP4K5 (mitogen-activated protein kinase kinase kinase kinase 5)
- MDFIC (MyoD family inhibitor domain containing)
- MEIS2 (Meis homeobox 2)
- MYL9 (myosin light chain 9)
- MYRF (myelin regulatory factor)
- NEDD9 (neural precursor cell expressed, developmentally down-regulated 9)
- OLFML3 (olfactomedin like 3)
- PAGE4 (PAGE family member 4)
- PCP4 (Purkinje cell protein 4)
- PIEZO1 (piezo type mechanosensitive ion channel component 1 (Er blood group))
- RPS4Y1 (ribosomal protein S4 Y-linked 1)
- SAP30 (Sin3A associated protein 30)
- SDC2 (syndecan 2)
- SELE (selectin E)
- SLC15A2 (solute carrier family 15 member 2)
- SLC6A14 (solute carrier family 6 member 14)
- SYNGR1 (synaptogyrin 1)
- TMEM47 (transmembrane protein 47)
- TPM1 (tropomyosin 1)
- XPO7 (exportin 7)
